Organism: Homo sapiens
Source: Harmonizome dataset LINCS L1000 CMAP Signatures of Differentially Expressed Genes for Small Molecules
Set type: small molecule perturbation
Association: gene-small molecule associations by differential expression of gene following small molecule perturbation
Measurement: gene expression by L1000 assay

Increased expression (53):
- 1060P11.3
- AKAP9 (A-kinase anchoring protein 9)
- AOPEP (aminopeptidase O (putative))
- BAG3 (BAG cochaperone 3)
- BST2 (bone marrow stromal cell antigen 2)
- CAST (calpastatin)
- CD59 (CD59 molecule (CD59 blood group))
- CDKN1B (cyclin dependent kinase inhibitor 1B)
- CHI3L2 (chitinase 3 like 2)
- DDIT4 (DNA damage inducible transcript 4)
- DNAJA1 (DnaJ heat shock protein family (Hsp40) member A1)
- DNAJB1 (DnaJ heat shock protein family (Hsp40) member B1)
- DNAJB9 (DnaJ heat shock protein family (Hsp40) member B9)
- EDEM1 (ER degradation enhancing alpha-mannosidase like protein 1)
- EIF2AK3 (eukaryotic translation initiation factor 2 alpha kinase 3)
- ERAP1 (endoplasmic reticulum aminopeptidase 1)
- FKBP11 (FKBP prolyl isomerase 11)
- GLRX (glutaredoxin)
- H2BC8 (H2B clustered histone 8)
- HERPUD1 (homocysteine inducible ER protein with ubiquitin like domain 1)
- HSP90B1 (heat shock protein 90 beta family member 1)
- HSPA1A (heat shock protein family A (Hsp70) member 1A)
- HSPA5 (heat shock protein family A (Hsp70) member 5)
- HSPA6 (heat shock protein family A (Hsp70) member 6)
- HSPA8 (heat shock protein family A (Hsp70) member 8)
- HSPB1 (heat shock protein family B (small) member 1)
- HSPD1 (heat shock protein family D (Hsp60) member 1)
- HSPH1 (heat shock protein family H (Hsp110) member 1)
- IFI27 (interferon alpha inducible protein 27)
- IFI44 (interferon induced protein 44)
- IFI44L (interferon induced protein 44 like)
- IFI6 (interferon alpha inducible protein 6)
- IFIH1 (interferon induced with helicase C domain 1)
- IFIT1 (interferon induced protein with tetratricopeptide repeats 1)
- IGF1 (insulin like growth factor 1)
- ISG15 (ISG15 ubiquitin like modifier)
- JUN (Jun proto-oncogene, AP-1 transcription factor subunit)
- MAL (mal, T cell differentiation protein (MAL blood group))
- MEIS1 (Meis homeobox 1)
- MX1 (MX dynamin like GTPase 1)
- OAS1 (2'-5'-oligoadenylate synthetase 1)
- PLCB4 (phospholipase C beta 4)
- PLSCR1 (phospholipid scramblase 1)
- PSMB9 (proteasome 20S subunit beta 9)
- RAPGEF2 (Rap guanine nucleotide exchange factor 2)
- SEL1L (SEL1L adaptor subunit of SYVN1 ubiquitin ligase)
- SERP1 (stress associated endoplasmic reticulum protein 1)
- SLC26A2 (solute carrier family 26 member 2)
- SLPI (secretory leukocyte peptidase inhibitor)
- STAT1 (signal transducer and activator of transcription 1)
- TGFBI (transforming growth factor beta induced)
- TGM2 (transglutaminase 2)
- XIST (X inactive specific transcript)

Decreased expression (28):
- USP13 (ubiquitin specific peptidase 13)
- POLR2L (RNA polymerase II, I and III subunit L)
- HES1 (hes family bHLH transcription factor 1)
- GSTM3 (glutathione S-transferase mu 3)
- TRIB3 (tribbles pseudokinase 3)
- FST (follistatin)
- HHEX (hematopoietically expressed homeobox)
- CCND2 (cyclin D2)
- TFF1 (trefoil factor 1)
- EPCAM (epithelial cell adhesion molecule)
- PHLDA2 (pleckstrin homology like domain family A member 2)
- AREG (amphiregulin)
- COL1A2 (collagen type I alpha 2 chain)
- MARCKSL1 (MARCKS like 1)
- PMP22 (peripheral myelin protein 22)
- TPSB2 (tryptase beta 2)
- NQO1 (NAD(P)H quinone dehydrogenase 1)
- SPP1 (secreted phosphoprotein 1)
- TFF3 (trefoil factor 3)
- NRN1 (neuritin 1)
- TSPAN4 (tetraspanin 4)
- GDF15 (growth differentiation factor 15)
- NHERF1 (NHERF family PDZ scaffold protein 1)
- MGP (matrix Gla protein)
- CASP2 (caspase 2)
- TPSAB1 (tryptase alpha/beta 1)
- IER3 (immediate early response 3)
- ASPN (asporin)

Gene set: BRD-K65182930_NVP-AUY922_SKBR3_3_h_3.33_um
